Set: apratoxin A 6326668 human GSE2742 sample 3069
Species: Homo sapiens
Database: Enrichr library Drug Perturbations from GEO
Study: GSE2742
Set type: genes differentially expressed after treatment with a drug or compound
Resource: http://www.ncbi.nlm.nih.gov/geo/

Up-regulated or higher (183):
AHSA1, GAPDH, CRIP1, HSP90AA1, RPL27, PSAT1, ANXA1, TARS1, DBNDD2, BLCAP, CALCOCO1, PPIA, HLA-F-AS1, GIPC1, XBP1, SEC62, XPO1, RPS15A, RPS17, RPS24, SOD1, COX7A2L, TAGLN2, EIF3H, SPCS2P4,
TRIB3, SLC38A2, RPL7A, EIF1, TMBIM4, RPS6, XPOT, HSPA1B, SARS1, COX7C, HNRNPL, ARPC1A, SLC7A1, POLR1D, TUBA3C, PDLIM1, ATF4, PIH1D1, RPS27A, S100A4, HERPUD1, RPS13, SRP9, POLR2I, HPRT1,
SEC61A1, DDIT4, SLIRP, EIF2S3, SERF2, CKS1B, CKS2, BIRC2, TRAM1, SLC7A5, POLR2G, RPL31, RPS20, S100P, RPS14P3, RAB1B, HSPB1, CYP1A1, RPL37A, SLC25A3, HSPA1A, AGR2, RNF139, TMEM14A, MRPL13,
RPL19, HSP90AB1, NDUFS6, COX7B, RPL13A, NDUFB2, RPL14, EIF2S2, PRDX1, RPLP1, IDH1, ACTB, RPSA, UFD1, RPS16, RPL38, EEF1A1P9, TSG101, EEF1A1, FOLR1, LSM3, ATP5PB, TSPO, ANXA2, BAG3,
CCDC47, RPL36A, CARS1, ZMPSTE24, RPS19, EEF1G, TTC17, DNAJA1, AARS1, TIMM10, MAD2L1, TXNRD1, NDUFB4, CHAC1, RHOA, EREG, SDHD, GPRC5A, NDUFAB1, FTH1P5, TES, TSC22D1, RPLP0, TMA7, LIMA1,
CISD1, SLC3A2, RPL21, CNIH4, PABPC3, PPDPF, CFL1, FAT1, GNG5, CISH, UBC, BANF1, RPL3, RPS27, CCNG1, PTPRK, YWHAE, MACROH2A1, HMGB2, NDUFC2, RPL11, HSPA4L, RPL24, MRPL18, ERH,
COX5A, BCAP31, FTH1, ATP5MF, DYNLL1, ANXA7, TMSB10, SLC7A11, COXFA4, HSPH1, LRRC8D, SH3BGRL3, CNIH1, UBB, PRDX6, HMGA1, LDHA, RPS18, DNAJB1, NDUFA3, LDHB, SPCS1, MTHFD2, ASNS, PTTG1,
TNS2, NDUFB1, HSD17B12, CKB, RPS11, RPL41, HSPA8, GARS1

Down-regulated or lower (417):
MAFG, ATAD2, UGT1A10, NOL11, CTSC, KDM1A, RANBP1, CBX3, AGRN, DDX39B, PYGB, ACTN4, RPL21P28, MAP2K1, ANXA11, SPG21, GRN, TYMS, TUBG1, UGP2, MT1HL1, SNRPF, DDRGK1, GLB1L2, AP2S1,
TMEM126B, TFRC, EIF3D, PSMD8, TUFM, SRSF1, MANF, NECTIN2, GTPBP4, COPB2, WDR77, RPS2, TUBB4B, PITPNC1, P4HB, LMNA, FBL, DROSHA, PHB2, SF3B2, MCTS1, PSMA1, RPN1, RPS28, MRPS35,
MARCKSL1, ARCN1, RPL30, ARPC5L, CTCFL, POLD2, ANP32B, COX6B1, SUZ12, RAB6C, TUBB3, PDIA4, IMPDH2, CLSTN1, AATF, RPS12, RPL27A, AURKAIP1, PMPCA, NHP2, EIF4A2, ZMYND11, PSMG2, RAN, TSPAN3,
SRSF2, S100A11, TOMM6, RPL8, MAEA, CAPRIN1, NPLOC4, KRT8, RPL26, HNRNPU, MYC, PA2G4, SNRPA, EIF4G1, CTPS1, TIMM8B, GLA, RPS3A, ATP5ME, GDI2, UBE2Q1, NOP56, ILF2, LYZ, RNASET2,
EEF1A2, LGALS3, DDX5, RHOD, EIF3L, YRDC, MRPL3, NAA15, LRRC59, METTL5, PTMA, LPCAT1, AHCY, PUF60, PHC2, NACA, KRT19, SRM, ZNF146, PTGES2, EEF2, RPN2, ARF1, SSRP1, MCM2,
ALDH1A1, UQCRFS1, NEDD8, MMP7, RARS1, EMC8, TM4SF4, NFE2L3, PFN2, KPNA2, PRC1, NOP2, PAFAH1B3, PPIF, NXN, CCT2, NUS1P3, METTL9, H2AX, CACNG5, CAPZA1, HNRNPA2B1, FTL, PDIA3, MRPL23,
TINAGL1, ID1, YBX1P2, H4C3, GPI, ANXA2P2, TOMM70, G6PD, MYL12B, SFN, EIF3J, TMED9, F8A1, NELFE, PITPNB, SERBP1, RBBP7, ATG3, ST14, HSP90B1, MLF2, KLF5, MLEC, NME1-NME2, UQCRB,
MLPH, LYPLA2P1, PSMD12, SUMO2, UBE2V1, LAMP1, PRMT1, NQO1, CNBP, PHB1, TMSB4X, SSBP1, YTHDF1, ARPC1B, HDGF, SDF4, MRPL46, NAE1, GPX2, GTF2A2, CHCHD2, EIF3CL, AKR1C2, UBE2C, EIF5A,
TUBA1B, RAC1, GINS1, JTB, HPCAL1, MISP, POLR2J2, TSPAN8, PSMD3, TAF10, AKR1C1, EZR, NPTN, NPIPB5, TSLIG3A, SMAGP, VAPA, PHLDA2, DDX27, RASSF7, SNRNP70, GNL3, MRGBP, PFDN5, PPIB,
SLC2A1, LOC728825, MRPL17, LRP8, PSMB6, CLUH, ATP6V0D1, HSPA5, HNRNPD, BZW1, MAP2K3, ZBED5, LAD1, EIF4A3, NAP1L4, TUBA4A, TIMM13, PKP3, RPL37, RBM39, IMP4, ACAA1, HNRNPK, PCNA, HLA-A,
RPS14, PTBP1, HNRNPR, GSTO1, COA4, RLIM, UBE2S, TSPAN1, POLR2E, RPL9, SNRPB, PKMYT1, SLC25A22, CCNB1, EMC6, RPL23, PPP1R14B, EIF3B, SNRPG, EPCAM, PDIA6, MSH3, TCEA1, NUCLEOLIN, RBM12,
ADPGK, ENC1, RBMX, TFDP1, RPL18, SLC25A5, OAZ1, NXT1, AKR1B10, CLIC1, UBA2, MBTD1, ITGA6, CCDC86, LGALS3BP, ATP5F1C, RPL32, CRABP2, CDK8, TARDBP, ZNF207, CUTA, MRPL15, RAD21, RPS3,
NSUN5, EIF4A1, CD82, ITGB1, SYNGR2, RPS25, RHBDF1, TJP2, HDAC2, LRPAP1, EIF6, PGAM1, CEACAM6, NDUFV1, ASPH, RPL36AL, ADAP1, RPL28, RPL5, RAB5IF, DDX21, PMS2P1, TNFRSF12A, MIR1244-3, ATP5PD,
RPL4, TRAP1, CYCS, CD24, YBX1, GNAS, H3-3B, HRAS, REPIN1, GGCT, KPNB1, CCT8, SH3D19, CDC20, UBE2E1, DNAJC2, SNRPD3, UBE2V2, DKK1, PSMA7, PSME2, ZC3H15, SDHAP1, BTF3, PLCD1,
UGT1A4, TOMM40, ACTG1, GTF3A, MZT2A, GABARAPL2, ST3GAL1, HNRNPAB, NDUFV2, ATP1B3, COX6A1, ZNF706, ENO1, POLR2H, RPL23A, TUBB, GPAA1, REXO2, RPL29, PTMAP5, ITPA, SDC1, GOLPH3, ATP1B1, CYB5R3,
CYC1, RUVBL2, GCLM, TOR4A, MCM7, PCBP1, AURKC, NUDC, TRIP13, NFE2L1, PSMD14, ATP5F1A, SRSF9, RPL17, PNP, NGRN, RRS1, RNPS1, CAPNS1, PSMA4, ATP6V0C, DAG1, IER2, NOP53, ADRM1,
SNRPD1, SPINT2, DDX47, DCTPP1, NPM1, EHD4, HNRNPA1L2, SPINT1, STRA13, SETP4, YWHAQ, MGLL, LYPLA2, RPL10A, ALDOA, INPP1, HNRNPM
